# Genes Up-Regulated In Microglia Vs Macrophages PMID28671693

Organism: Mus musculus
Source: Enrichr library HDSigDB Mouse 2021
Set type: gene signatures collected for Huntington's disease research
Resource: https://www.hdinhd.org/

Genes (490):
Lmo7, Ipcef1, Nxn, Dusp1, Cacnb4, Zmynd10, Hspa1a, Armcx2, C4b, Spag16, H2bc18, Plag1, Fzd8, H3c13, Fn3k, Pak6, Sh2d6, Pgm5, Pttg1, Tspoap1, Foxp2, Ppm1j, Lrig1, Egr1, Sec61a2,
Tmod1, Strc, Mfap3l, Pcnx2, Pcdhgb2, Gpr85, Col15a1, Dcst2, Sfxn2, Psrc1, Unc79, Col18a1, Ncor2, Pou2f2, H2bc6, Plpp1, Ptprn, Mettl27, Mest, Lilra5, Cracdl, Lrrc43, Dact3, Rundc3a, Spns2,
Elapor1, Rttn, Glis3, Hspa2, Hpgds, F2rl1, Fam53a, Loxl2, Arhgap23, Coro6, Cdc14b, Dsel, Map9, Cacna1a, Cttnbp2, Itih4, Sez6l, Kat2a, Ghrl, Tmem169, Robo3, Slc2a5, Cabyr, Echdc2, Tmem25,
Abcb4, Crocc, Dlg2, Scnn1a, Smim5, Cd7, Ppp1r13b, Cx3cr1, Adgrg5, Arl10, Myorg, Chst5, Khdrbs2, Dip2c, Rtkn, Prom2, Ikzf2, Nectin3, Stk31, Osbpl6, Gprasp1, Bmpr1a, Serhl, Pald1, Scn1b,
Havcr1, Snph, Gpr137c, Odad3, Tmem119, Map3k9, Rgl3, Cfap161, Syt6, Cited4, Myef2l, Hip1r, Dchs1, Obsl1, Bco2, Wnt2b, Abcg1, Plxdc1, Gng7, Mycbpap, Emid1, Cbarp, Pcdhga9, Pard3b, Sycp2l,
Ccdc180, Dmd, Igsf10, Auts2, Dlc1, Gucy1a1, Baiap3, P2ry12, Spns3, Kif21b, Sgsm1, Atp6v1g2, Spata6, Pcdh12, Bnipl, Gamt, Cdh13, Jakmip3, Efnb2, Trim45, Stambpl1, Smagp, Neo1, Apbb1ip, Plekha6,
Mthfd1l, Arhgef37, Serpinb9h, Cep112, Dact1, Pld4, Id1, Pnma3, Acsm5, Sptlc3, Folr2, Srgap1, Rgs1, Clcn2, Ltc4s, Dok4, Fosb, Plvap, Nek10, Wasf3, Sfmbt2, Pcdhgc4, Plcg1, Ppp1r13l, Mansc1,
Elmo1, Pou6f1, Prkn, Bik, Pcdhgb6, Chadl, Tnrc18, Nkapl, Tlr3, Large1, Nfia, Rps6kl1, Cnksr3, Ccdc183, Setbp1, Iqcn, P3h3, Chd5, Celsr2, Ccdc40, Arhgap42, Blnk, Mast3, Odad1, Prkcz,
Arrdc5, Zdhhc11, Bicra, Ski, Ager, Tjp1, Tmem156, Nkd1, Tanc1, Sp2, Stk32b, Myh7b, Nbea, Nfic, Ptpru, Egfl8, St6galnac3, Tmcc2, Dab2ip, Gstm2, Cd69, Padi1, Usp53, Garnl3, Csgalnact1,
Itm2c, Slc9a5, Susd3, Jam3, Pitpnm2, Wbp2nl, Rapgef4, Mtcl1, Gldn, Cbfa2t3, Kif26b, Dmpk, Dock4, Pcdhga7, Dock6, Adrb2, Naaladl2, Slc4a5, Unc5b, P2ry13, Sema4d, Dennd3, Frmd4a, Mvb12b, Epha2,
Pmepa1, Med12l, Tex9, Chic1, Cecr2, Neil1, Dnaja4, Fnbp1l, St6gal1, Mtus1, Ptpn14, Zdbf2, Sema6c, Zeb1, Rab11fip5, Kif3c, Ltbp3, Hectd2, Efemp2, Epb41l5, Azin2, Mlxipl, Plk2, Zfp36, Yy2,
Runx1t1, Pdgfb, Fscn1, Kcna6, Sap25, Runx2, Tet1, Dlec1, Dtx3, Lrrc4, Tgm1, Neb, Bcl9l, Ephb3, Tg, Pcdhga4, Hspa1b, Gal3st4, Fcgbpl1, Irag1, Ch25h, H3c14, Nfatc2, H2bc14, Axl,
Apcdd1, Amotl1, Kcnd1, Htra1, Gas6, Magi3, Armcx4, P3h2, Snx22, Rab3il1, Asic3, Nup62cl, Fam222a, Chd7, Ptch1, Mapk10, Dgka, Vipr1, Pced1b, Gask1a, She, Ccnd1, Pcdhgb7, Gdf11, Smad6,
Rgs16, Gstm7, Pcdhga6, Ptprn2, Pcdhga11, Cc2d2b, Micu3, Adgrf3, Adcy6, Epb41l2, Ryr1, Card11, Magi1, Slc22a23, Nptxr, Khdrbs3, Cabp4, Arhgap33, Derl3, Lekr1, Lrrc49, Bhlhe41, Hsd17b3, Lrfn1, Stpg1,
Bin1, Fsbp, Tenm4, Pcdhgc5, Kcnq5, Dtna, Ccdc136, Tnfrsf25, Tmem86b, Lpar5, Ifi44l, Spacdr, Scin, Serping1, Gpc2, Smad3, Mef2c, Inka1, Pcbp3, Mcf2, Mybl1, Lrfn3, Lrrk1, Tln2, Pik3c2b,
Ffar4, Tal1, Slc15a2, Tro, Ackr2, Rnf157, Pgghg, Nat8l, Plekhg5, Mocos, Fhad1, Rassf8, Bank1, Klf2, Ccdc73, Lbh, Rhbdf2, Lrp6, Mlf1, Enpp1, Arhgap20, Lipc, Trim36, Armh4, Prr12,
Olfml3, Dpf3, Pcdhgb4, Srgap2, Arhgap24, C3, Garem2, Rasgef1c, Rhob, Usp43, Lipg, Hivep3, Pip5k1b, Acy3, Zfp37, Pcdh9, Adamts17, Xkr6, Hs3st4, Shisal2a, Rgmb, Nr3c2, Ppfia4, Cacna1d, Exph5,
Sorl1, Cdh26, Tph1, Catsper2, Deptor, Axin2, Stard9, Snai1, Wnt5a, Adam11, Mylip, Aass, Egr3, Dse, Srrm2, Slc25a4, Alpk3, Kcnc3, Hr, Smo, Cand2, Dlgap3, Zfhx3, Nynrin, Amot,
Eml5, Nkx3-1, Mir191, Adrb1, Agap1, Epn2, Nlgn2, Adgrg1, Ric3, Tmem8b, Spry1, Gdf9, Ffar3, Garem1, Sapcd1, Atp13a4, Macrod2, Klf12, Ephx3, Trpc1, Nbl1, C1qtnf3, Marchf3, Lama5, Clec18a,
Mmp11, Gdpd3, Grik5, Abcc4, Adamts10, Jag2, Cntnap1, Smarca1, Agbl3, Pabpc1l, Pde1c, Ahdc1, Lmtk3, Rasal3, Npr2

Study: PMID:28671693
